Set: TMCC1-AS1-ASO_G0271270_AD_10-DEGs
Species: Homo sapiens
Database: Enrichr library FANTOM6 lncRNA KD DEGs
Set type: genes differentially expressed after knockdown, knockout, mutation or overexpression of the named gene
Resource: https://fantom.gsc.riken.jp/6/

Down-regulated or lower (9):
- ABCC1 (ATP binding cassette subfamily C member 1 (ABCC1 blood group))
- CADM1 (cell adhesion molecule 1)
- GREM2 (gremlin 2, DAN family BMP antagonist)
- IGF2BP2 (insulin like growth factor 2 mRNA binding protein 2)
- LPCAT4 (lysophosphatidylcholine acyltransferase 4)
- NUP160 (nucleoporin 160)
- POLA1 (DNA polymerase alpha 1, catalytic subunit)
- PRKAG1 (protein kinase AMP-activated non-catalytic subunit gamma 1)
- SUMF2 (sulfatase modifying factor 2)
